# CPC009 MCF7 24H-BRD-K18724229-10.0

Organism: Homo sapiens
Source: Enrichr library LINCS L1000 Chem Pert
Set type: genes differentially expressed after treatment with a drug or compound
Resource: https://clue.io/

Up-regulated or higher (144):
- ARHGAP19 (Rho GTPase activating protein 19)
- NPRL3 (NPR3 like, GATOR1 complex subunit)
- EPS8 (EGFR pathway substrate 8, signaling adaptor)
- GNL3L (G protein nucleolar 3 like)
- ANXA2P1 (annexin A2 pseudogene 1)
- HNRNPH2 (heterogeneous nuclear ribonucleoprotein H2)
- AMACR (alpha-methylacyl-CoA racemase)
- IQGAP1 (IQ motif containing GTPase activating protein 1)
- ARHGAP25 (Rho GTPase activating protein 25)
- ANKRD12 (ankyrin repeat domain 12)
- SLC35B1 (solute carrier family 35 member B1)
- HMGXB4 (HMG-box containing 4)
- INHBE (inhibin subunit beta E)
- IL16 (interleukin 16)
- MEAK7 (MTOR associated protein MEAK7)
- PRDM4 (PR/SET domain 4)
- MOG (myelin oligodendrocyte glycoprotein)
- PLXNB2 (plexin B2)
- P2RY13 (purinergic receptor P2Y13)
- GULP1 (GULP PTB domain containing engulfment adaptor 1)
- BRCA1 (BRCA1 DNA repair associated)
- NOSIP (nitric oxide synthase interacting protein)
- ZNF287 (zinc finger protein 287)
- EP300 (EP300 lysine acetyltransferase)
- C2orf72 (chromosome 2 open reading frame 72)
- ITGA2 (integrin subunit alpha 2)
- PTMA (prothymosin alpha)
- CREB3L1 (cAMP responsive element binding protein 3 like 1)
- TBX10 (T-box transcription factor 10)
- PLEKHH3 (pleckstrin homology, MyTH4 and FERM domain containing H3)
- BHLHE40 (basic helix-loop-helix family member e40)
- CYP39A1 (cytochrome P450 family 39 subfamily A member 1)
- ENDOU (endonuclease, poly(U) specific)
- ELP4 (elongator acetyltransferase complex subunit 4)
- CSF2RA (colony stimulating factor 2 receptor subunit alpha)
- PTK2B (protein tyrosine kinase 2 beta)
- APPBP2 (amyloid beta precursor protein binding protein 2)
- PGGT1B (protein geranylgeranyltransferase type I subunit beta)
- CD81 (CD81 molecule)
- PKP3 (plakophilin 3)
- BIRC5 (baculoviral IAP repeat containing 5)
- OGFRL1 (opioid growth factor receptor like 1)
- VWA7 (von Willebrand factor A domain containing 7)
- KIF5B (kinesin family member 5B)
- ERGIC3 (ERGIC and golgi 3)
- SYNGR3 (synaptogyrin 3)
- DCAF7 (DDB1 and CUL4 associated factor 7)
- UBQLN2 (ubiquilin 2)
- CAPG (capping actin protein, gelsolin like)
- HTR3A (5-hydroxytryptamine receptor 3A)
- KARS1 (lysyl-tRNA synthetase 1)
- ACSBG1 (acyl-CoA synthetase bubblegum family member 1)
- ELAVL1 (ELAV like RNA binding protein 1)
- BAP1 (BRCA1 associated deubiquitinase 1)
- NR4A2 (nuclear receptor subfamily 4 group A member 2)
- PROS1 (protein S)
- ARHGAP22 (Rho GTPase activating protein 22)
- TDRD3 (tudor domain containing 3)
- CTRB2 (chymotrypsinogen B2)
- ITCH (itchy E3 ubiquitin protein ligase)
- CFH (complement factor H)
- FOXI1 (forkhead box I1)
- BAG4 (BAG cochaperone 4)
- NR2F6 (nuclear receptor subfamily 2 group F member 6)
- TTC23 (tetratricopeptide repeat domain 23)
- HMX1 (H6 family homeobox 1)
- NRL (neural retina leucine zipper)
- KCNJ12 (potassium inwardly rectifying channel subfamily J member 12)
- ATP2B1 (ATPase plasma membrane Ca2+ transporting 1)
- ADAM17 (ADAM metallopeptidase domain 17)
- CD47 (CD47 molecule)
- ATP2B3 (ATPase plasma membrane Ca2+ transporting 3)
- CLN8 (CLN8 transmembrane ER and ERGIC protein)
- ACTB (actin beta)
- IFT122 (intraflagellar transport 122)
- ETV2 (ETS variant transcription factor 2)
- HTR2C (5-hydroxytryptamine receptor 2C)
- ATG9A (autophagy related 9A)
- IL21R (interleukin 21 receptor)
- DLEC1 (DLEC1 cilia and flagella associated protein)
- CRYZ (crystallin zeta)
- ASMTL (acetylserotonin O-methyltransferase like)
- ESR1 (estrogen receptor 1)
- APEH (acylaminoacyl-peptide hydrolase)
- ITGA4 (integrin subunit alpha 4)
- ANKRA2 (ankyrin repeat family A member 2)
- KIF20A (kinesin family member 20A)
- FYN (FYN proto-oncogene, Src family tyrosine kinase)
- EDEM3 (ER degradation enhancing alpha-mannosidase like protein 3)
- ATP6V0E1 (ATPase H+ transporting V0 subunit e1)
- ARPC2 (actin related protein 2/3 complex subunit 2)
- ANK1 (ankyrin 1)
- KCNK5 (potassium two pore domain channel subfamily K member 5)
- LHCGR (luteinizing hormone/choriogonadotropin receptor)
- FRS2 (fibroblast growth factor receptor substrate 2)
- BBS4 (Bardet-Biedl syndrome 4)
- GDF10 (growth differentiation factor 10)
- IFNW1 (interferon omega 1)
- AMDHD2 (amidohydrolase domain containing 2)
- KDM6A (lysine demethylase 6A)
- CASP6 (caspase 6)
- CD40 (CD40 molecule)
- HSPA13 (heat shock protein family A (Hsp70) member 13)
- MISP (mitotic spindle positioning)
- ATXN1 (ataxin 1)
- KCNK7 (potassium two pore domain channel subfamily K member 7)
- TP53 (tumor protein p53)
- CDK13 (cyclin dependent kinase 13)
- CCDC106 (coiled-coil domain containing 106)
- AK2 (adenylate kinase 2)
- ABCA5 (ATP binding cassette subfamily A member 5)
- ABCA6 (ATP binding cassette subfamily A member 6)
- ST3GAL6 (ST3 beta-galactoside alpha-2,3-sialyltransferase 6)
- CST5 (cystatin D)
- RAD50 (RAD50 double strand break repair protein)
- CALM2 (calmodulin 2)
- BNC2 (basonuclin zinc finger protein 2)
- PLCB3 (phospholipase C beta 3)
- DTX2 (deltex E3 ubiquitin ligase 2)
- CLASP2 (cytoplasmic linker associated protein 2)
- GINS2 (GINS complex subunit 2)
- ADCYAP1 (adenylate cyclase activating polypeptide 1)
- PDLIM2 (PDZ and LIM domain 2)
- B3GALT1 (beta-1,3-galactosyltransferase 1)
- DCTD (dCMP deaminase)
- GOLGA2 (golgin A2)
- TMEM59L (transmembrane protein 59 like)
- APOE (apolipoprotein E)
- CLCN7 (Cl-/H+ antiporter 7)
- LOC440434
- CLN3 (CLN3 lysosomal/endosomal transmembrane protein, battenin)
- CCL18 (C-C motif chemokine ligand 18)
- ZWINT (ZW10 interacting kinetochore protein)
- XRCC4 (X-ray repair cross complementing 4)
- ATXN2L (ataxin 2 like)
- SH3BP5 (SH3 domain binding protein 5)
- ITGB3 (integrin subunit beta 3)
- INTS3 (integrator complex subunit 3)
- DDB2 (damage specific DNA binding protein 2)
- CCR9 (C-C motif chemokine receptor 9)
- KBTBD2 (kelch repeat and BTB domain containing 2)
- PRDM2 (PR/SET domain 2)
- CACTIN (cactin, spliceosome C complex subunit)
- CALM1 (calmodulin 1)

Down-regulated or lower (154):
ABHD2, ACOT13, ACTB, ACTL7A, ACTR5, ADAM5, ADGRB3, ADGRE3, ADRB2, ALAD, AMBRA1, AMD1, AMH, ANKHD1, ANKRD2, ANKRD36BP2, AP3S2, APAF1, ARHGDIB, ARIH2, ARL1, ARMC8, ARRB2, ASB1, ASS1,
ASTN1, ATG2B, ATP2A3, ATP5MJ, ATP6V0A1, ATP6V1D, BAD, BCAR3, BCL10, BCL6, BTN3A1, C2CD2, CALHM2, CALR, CAPN6, CCR4, CD47, CD6, CD7, CD84, CD86, CDH18, CDK7, CDKL5, CEACAM21,
CENPA, CES3, CHD3, CHD9, CLTCL1, CNIH1, COA1, COASY, COBLL1, COL5A1, COX7C, CPA1, CPA2, CRISP3, CRK, CRYBB1, CSGALNACT2, DAXX, DBN1, DEGS1, DNAJC4, DSP, DUSP3, EGFR, EIF3H,
EIF4EBP1, ELF5, ELK4, ERG28, FASTKD2, FERMT2, FGF18, FOLH1, GABRG2, GAD2, GAS6, GAS7, GATA3, GFI1B, GIP, GK, GNAS, GNPDA1, GPAA1, GPATCH3, GPR37L1, GRAMD1C, GRK3, GTF2A1, GUCY1A2,
H2AZ2, H2BC5, H3-3B, HGF, HMGCS1, HPGDS, HROB, HUWE1, IPO13, JADE2, JMJD6, KIFBP, LAGE3, LRRC41, LSR, MACF1, MNAT1, MTCL1, MYL9, NR2E3, NRIP3, NUSAP1, OXCT1, PCBD1, PIK3R3,
PIP4K2B, PPID, PPP1R13B, PPP1R14B, PSME2, PTPRC, RAB27A, RECK, RETREG2, RPA3, RPL39L, RPS6, SATB1, SGF29, SLF2, SNCA, ST3GAL5, STAT5B, TFDP1, TIMM10B, TIMM17B, TNIP1, TOR1A, UBE3B, YRDC,
ZC2HC1C, ZMYM2, ZNF10, ZNHIT6
